Gene list: CPC014 ASC 24H-s1080-10.0
Species: Homo sapiens
Database: Enrichr library LINCS L1000 Chem Pert
Set type: genes differentially expressed after treatment with a drug or compound
Resource: https://clue.io/

Up-regulated or higher (39):
ACHE ANGPT2 ARG2 ARID4A ATF7IP ATP2A3 BCLAF1 BMAL1 BRAP BYSL C6orf47 CACNA1G CAMLG CAMSAP1 CD47 CLINT1 CNDP2 CRELD2 DCTN5 DHRS12 DUSP7 EDA ETF1 GABBR2 GRWD1
GTF2H2B GYG2 GZMH HDGFL3 IFNA2 KRT84 LOC100507009 LYPLA1 NFX1 PRPF4 SLC25A46 UTP14A ZNF821 ZNF83

Down-regulated or lower (43):
- ADGRE3 (adhesion G protein-coupled receptor E3)
- ARHGAP33 (Rho GTPase activating protein 33)
- ATP2C1 (ATPase secretory pathway Ca2+ transporting 1)
- BAD (BCL2 associated agonist of cell death)
- CACNA1I (calcium voltage-gated channel subunit alpha1 I)
- CCL5 (C-C motif chemokine ligand 5)
- CDC16 (cell division cycle 16)
- CDKN1B (cyclin dependent kinase inhibitor 1B)
- CEP97 (centrosomal protein 97)
- CHD9 (chromodomain helicase DNA binding protein 9)
- CHN2 (chimerin 2)
- CLEC7A (C-type lectin domain containing 7A)
- EHMT1 (euchromatic histone lysine methyltransferase 1)
- EIF2B3 (eukaryotic translation initiation factor 2B subunit gamma)
- EIF5A (eukaryotic translation initiation factor 5A)
- FAM149B1 (family with sequence similarity 149 member B1)
- FAM153A (family with sequence similarity 153 member A)
- FERMT2 (FERM domain containing kindlin 2)
- FXYD7 (FXYD domain containing ion transport regulator 7)
- GMIP (GEM interacting protein)
- GSTM1 (glutathione S-transferase mu 1)
- HBB (hemoglobin subunit beta)
- HS6ST1 (heparan sulfate 6-O-sulfotransferase 1)
- KAT7 (lysine acetyltransferase 7)
- KYAT3 (kynurenine aminotransferase 3)
- LAGE3 (L antigen family member 3)
- MAPKAPK2 (MAPK activated protein kinase 2)
- MYL9 (myosin light chain 9)
- MYO1F (myosin IF)
- NCK2 (NCK adaptor protein 2)
- NPAS2 (neuronal PAS domain protein 2)
- NUS1P3 (NUS1 pseudogene 3)
- PAFAH1B1 (platelet activating factor acetylhydrolase 1b regulatory subunit 1)
- PKLR (pyruvate kinase L/R)
- PLXNA1 (plexin A1)
- RECK (reversion inducing cysteine rich protein with kazal motifs)
- RPL18 (ribosomal protein L18)
- RREB1 (ras responsive element binding protein 1)
- SLC38A6 (solute carrier family 38 member 6)
- SLC5A6 (solute carrier family 5 member 6)
- SSTR3 (somatostatin receptor 3)
- TAF6 (TATA-box binding protein associated factor 6)
- UBE3B (ubiquitin protein ligase E3B)
